CPC015 MCF7 6H-probenecid-10.0
Homo sapiens, Enrichr library LINCS L1000 Chem Pert

Set type: genes differentially expressed after treatment with a drug or compound
Resource: https://clue.io/

Up-regulated or higher (5):
- LRRC15 (leucine rich repeat containing 15)
- NTRK2 (neurotrophic receptor tyrosine kinase 2)
- PPAT (phosphoribosyl pyrophosphate amidotransferase)
- PRB1 (proline rich protein BstNI subfamily 1)
- ZC3H7B (zinc finger CCCH-type containing 7B)

Down-regulated or lower (9):
DSN1 CALU DTNA MTCL1 FRZB ITGB4 HUS1 HAVCR1 CBFA2T2
